Organism: Homo sapiens
Source: Harmonizome dataset LINCS L1000 CMAP CRISPR Knockout Consensus Signatures
Set type: gene perturbation
Association: gene-gene associations by differential expression of gene A following perturbation of gene B
Measurement: gene expression by L1000 assay

Increased expression (250):
HSPB1, MAP7, GNAS, PERP, SSBP2, TM4SF1, LSM5, CCL19, SLC38A1, STAT3, HSPA1A, AKR1C1, CXCL14, AKR1C2, ELK3, GNG11, H1-2, AMDHD2, ATP5F1E, SST, BEX4, LOXL1, ELN, SERPING1, QPRT,
AKR1C3, PPP1R14B, KLK5, CLU, DSP, APOB, POLR2D, ATP5MG, RTN2, UCP2, PPP1R1A, RPS27L, F2RL1, TTR, FOLR1, MGLL, CPB1, NINJ2, TPD52L1, ADIPOQ, ATP5ME, FRZB, TUBA4A, RHOD, SCAF11,
MFAP4, SH3BGRL3, FGG, HEBP2, PLAAT3, HSD17B2, NPTX2, TSPAN13, SPINK2, AHNAK2, CCNE1, TNNT1, CPE, NUDT9, EEF1A2, SCGB2A1, CCL21, SNRPG, RTN4, GPX3, COMP, NPY, ETS2, PLIN1, MN1,
CLEC3B, SKIC2, PPP1R3C, NNMT, EMX2, TSC22D2, GLS, ELOB, CLTB, MFAP5, ADGRG2, ST6GALNAC5, COX17, APOA1, ABHD14A, CTSZ, MEIS1, PCOLCE, CDK2AP1, TGFB1, UGT2B17, USP7, FAIM, WTAP, SELENOP,
ITM2A, DDX21, PFDN4, BAD, CCNG2, CIDEC, SLCO4A1, UGT2B28, MLLT3, MAN2A1, RNPS1, NDUFB6, YWHAB, TLE5, FTH1, IL6R, CD99, IMPA2, L1CAM, PELI1, C11orf24, PLEKHM1, GADD45A, GPX4, TIMM17B,
GALNT2, RGS13, DEPP1, ADH1B, GAL, GEM, PLCXD1, GCG, TBC1D16, PRKCI, SLC29A1, KCTD5, SERPINF1, CD37, PPP1CA, FXYD5, NMU, TIMP3, MCUB, NFU1, HOXD1, ADRA2A, CDC34, H2BC12, AHSG,
MECOM, GUSBP3, ASS1, UBE2B, TYMS, REEP1, LAMB3, SERPINB8, MED28, MXD4, UBE2E1, CBS, HDAC5, METTL5, NDUFB1, MYO6, PDGFC, CAPZA2, SC5D, STK26, HSPE1, WDR91, MRPL18, HPN, RAD21,
RAB7A, PLIN3, PCLAF, R3HDM4, LMNA, ATP5PF, RFTN1, LAMTOR3, IFT25, MGAT4B, MRPL28, AK1, TACC3, HMOX1, FAM30A, CGA, HMGB2, EIF5B, ABHD3, SUMO3, ELL2, H2AC8, LUM, NOAZFP, FOXF2,
TMEM134, STAB1, TNNI1, TENM3, HSPB8, PHYH, PLXND1, ELF4, YBX1, AGFG1, G0S2, NPY1R, MDK, APOD, PDE2A, RNASE1, PFDN2, KIN, KIF5B, MEN1, HOXC6, CTSA, CDK16, MRPL11, APOC3,
DAPK1, ACVR1, IL18, CDV3, SERPINA6, HMGN3, MFAP2, PLD3, KLHL41, ANXA4, SRC, PDE10A, BANP, MSLN, CXCL10, H2BC5, EXOSC7, PRKAR2B, ADA, COL6A2, CHORDC1, ASPH, AGPAT2, GNG5, AZGP1

Decreased expression (249):
CXCL8, MMP12, PAN2, TCN1, RNF167, CXCL1, SLC4A4, ADO, NFATC3, CXCL5, CXCL3, GPM6B, AKAP12, RARRES1, TRIB2, AGR2, NEBL, PTCH1, ANXA6, ID4, IGFBP4, OLFM4, CSGALNACT1, CEACAM1, CCNB1,
GJA1, ABCG2, SORD, CST7, LTF, BAMBI, GPX2, TARP, IFI6, RPS4Y1, TNFAIP2, PI3, UCHL1, SERPINB4, SLC15A2, SOBP, IRS2, NKG7, PRF1, SLC16A1, USP18, PTPRZ1, FGF1, NUDT4, S100P,
MXI1, CXCL2, PCYOX1L, CYP4F3, CSRP3, NCAM1, NRN1, LRP4, CDK14, S100A12, CXCL6, FCGR3B, TFF3, RAD23B, PRKCA, GUCY2C, NFAT5, ACSF2, CS, EDNRB, IFI44L, CDH3, NTRK2, PDIA3, XPO7,
TSPAN8, GABRP, PMP2, RCAN1, SLC2A10, MME, COG7, GSAP, GZMA, FERMT1, ALDH6A1, ENO2, MYCL, SLC47A1, NDRG2, MMP1, PADI2, EXTL2, BTN3A2, LTBP1, DNAJC7, ADD3, PRTN3, MTHFD1, TGM2,
FABP7, EGR2, HEY1, SLC22A4, ENTPD1, LY6D, PLAT, BCL2A1, ACP5, PLP1, GPD1L, ALDH9A1, VWA8, CAPN3, SFRP4, OAS2, SLC6A14, MNDA, CAMK2N1, ST3GAL5, IFI27, SULF1, CSTA, MLPH, SLC12A2,
SLC5A6, AOX1, TCIM, GPR65, ERLIN2, MSMB, TP63, AK4, CCL4, KRT13, HBEGF, CANX, WNT5A, SLC25A37, PLPBP, GBP1, ALDH5A1, CNTN1, BPI, FHOD3, PITX3, GSTA4, NPIPB3, SPARC, PDZD8,
TACSTD2, ALCAM, DLST, POU4F1, ENPP4, HSD11B1, NFE2L3, CH25H, DLD, FGR, SLC2A3, ADAM19, CNN3, GZMB, CADPS2, CAV2, MID1, PHLDA1, PARM1, FXYD3, PBX1, CHP1, CEACAM7, DCXR, UNC13B,
LCN2, BHLHE41, ASXL2, FOXC1, VEGFA, DIRAS3, MPO, FKBP10, PIP5K1B, PPM1H, STEAP1, TSPYL5, FOS, AKT3, MMP14, ERAP2, SPRY2, S100B, COPS7A, MARCKSL1, MAVS, GANAB, ITGAM, ASCL1, GALNT7,
CCL5, MT1X, PLAU, ACP6, RUBCNL, MS4A3, NR2F2, POSTN, PHLPP1, GZMH, ATP5F1B, FAM111A, SERINC5, TBX3, PLS3, DNAJB9, ERAP1, MAL, ALDH4A1, HLA-DRB1, TKTL1, CLCN3, ALG13, PUF60, SSR3,
ZNF24, GSDMB, SYT1, ASAP1, FLNA, IGFBP5, BIRC3, SYK, COL21A1, PRMT1, PRKAG1, BCAS3, UGCG, SRPX2, JAG1, SERPINA3, NUCKS1, KAT7, GYPC, NPC1, CCDC47, TBXA2R, CEP15, TARBP1

Gene set: CALHM6
calcium homeostasis modulator family member 6 (NCBI Entrez Gene Database, 441168)
Link: https://ncbi.nlm.nih.gov/gene/441168
